Set: SNCA SNCA triplication human GSE30792 sample 1286
Species: Homo sapiens
Database: Enrichr library Gene Perturbations from GEO
Study: GSE30792
Set type: genes differentially expressed after knockdown, knockout, mutation or overexpression of the named gene
Resource: http://www.ncbi.nlm.nih.gov/geo/

Up-regulated or higher (271):
AASS, ACTG2, ACTN3, ACTRT3, ADGRG2, ADRA2A, ANKRD1, ANKRD35, AP1M2, APCDD1L, APELA, APOO, ARHGEF34P, ARHGEF6, ARMCX6, ARSJ, ATL1, BDNF, BGN, C19orf33, C5orf46, C6orf132, CCDC110, CCL26, CCN2,
CEBPZOS, CHAC1, CHRDL1, CHSY3, CNKSR2, CNMD, CNRIP1, COL8A1, CR1L, CRYBG1, CSRP1, CTHRC1, CTSF, CUZD1, CXCL5, CXCL6, CYP2B6, CYP2S1, DAZL, DBNDD1, DCAF12L1, DGKK, DHRS3, DPPA3, ECRG4,
EIF2S3, EP300-AS1, ERICH5, ESRP1, FABP3, FAM110C, FAM124A, FAM13A, FAM162B, FAR2P2, FBLN5, FGF2, FHDC1, FHL1, FIBIN, FKBP11, FLJ36848, FLJ45482, FOXD1, FPGT, FRAT2, FSTL1, FZD7, GDPD2, GLIPR1,
GPC4, GPM6B, GPR143, GPR160, GPR176, GREM1, GRHL2, GRPR, H1-1, H2AC6, HAPLN3, HERC5, HESX1, HHIP, HLA-DPB2, HS3ST2, HS3ST5, HSPA2, HTR3A, IDO1, IGSF1, IL7R, INHBA, INHBE, ITGA4,
JAKMIP2-AS1, JAZF1, KCND2, KCNG3, KISS1R, KLF4, KLHL13, KLHL15, KLHL21, KLKB1, LCK, LIAT1, LINC00698, LINC00992, LINC02899, LOC100132891, LOC100288985, LOC100506098, LOC100507111, LOC220729, LOC645166, LOC728485, LRRC34, LRRN1, LY75,
MAL2, MALL, MAMDC2, MAP1LC3C, MAP3K21, MAP3K7CL, MAP7, MAP7D3, MARCHF4, MARVELD3, MCCC1, MCUB, MEGF10, MFAP5, MFSD6, MGP, MIR22HG, MLKL, MLPH, MMP1, MMP10, MMP16, MNS1, MRAP2, MX2,
NAGS, NALF2, NAP1L5, NECAB1, NECTIN3, NIBAN1, NLGN4X, NLRP2, NMI, NMRK2, NPFFR2, NPTX1, NRIP3, NSG1, NT5E, NTN4, OTX2, OXTR, P2RX5, PAK3, PCDHB5, PCYT1B, PDGFC, PDK3, PHOX2B,
PIGY, PIPOX, PLA2G10, PLD5, PLEK2, PLP2, PLPP2, POLA1, POPDC3, PRDM14, PRKAR2B, PRRG1, PSMB8, PTCHD1, RAB17, RABGAP1L, RAP2C, RARRES2, RBBP7, RBP7, RGS17, RIPOR2, RLN2, RND1, RNF128,
RPL39L, RRAGD, S100A6, SAMHD1, SCG5, SEMG1, SFRP1, SH3GL2, SHISA2, SLC24A3, SLC27A2, SLC27A6, SLC38A4, SLC38A5, SLC51A, SLC7A11, SLC7A3, SMPDL3B, SMS, SPARCL1, SPATC1L, SPMIP6, SRGN, ST6GAL2, STC2,
STEAP2, STK26, STK38L, SUCNR1, SUSD5, SYNC, SYT11, TAC1, TAFA4, TAFA5, TAP1, TEKT4P2, TENT5B, TERF1, THBS4, THEM6, TIGD2, TMEM117, TMEM125, TMEM47, TMEM64, TNFAIP6, TNFSF11, TNFSF4, TRBC1,
TSPYL5, TTC39C, TXLNG, UCMA, USP44, VGLL3, VSIG10, WIF1, XK, ZFAND2A, ZFP42, ZIC3, ZIK1, ZNF280B, ZNF280D, ZNF398, ZNF589, ZNF649, ZNF662, ZNF667, ZNF667-AS1

Down-regulated or lower (329):
A2M, ABCG2, ACOX2, ADAMTS1, ADGRA2, AFAP1L2, AFP, AHSG, ALX1, AMER2, ANGPT2, APCDD1, APLNR, APOA1, APOA2, APOB, APOC1, APOLD1, APOM, AQP1, ARRB1, ARSL, B3GLCT, BAALC, BAMBI,
BBOX1-AS1, BBS2, BCAR3, BCHE, BDKRB2, BMP2, BMP4, BMP5, BMPER, BNIP3, BSG, BST2, C12orf56, C2orf80, C5, CCL2, CD1D, CDA, CDH10, CER1, CES2, CFC1, CHCHD2, CHST2, CLDN11,
CLTRN, CNTNAP2, COL2A1, COL6A3, COLEC12, CPS1, CPXM1, CST1, CST2, CST4, CTBS, CTSK, CTSO, CXCL14, CXCR4, CYP26A1, DACH1, DEMA1, DIO3, DISC1, DKK4, DLK1, DOK4, DPP10, DTWD2,
DUSP10, EBF1, EFCAB7, EGF, EGFLAM, EGR2, EID2B, ELMO1, EN2, EOMES, EPHA2, ERVH48-1, ESRRG, EYA1, F10, FAM86B1, FAM89A, FBLN2, FGA, FGB, FGF14-AS2, FGF17, FGF19, FGF4, FGF8,
FGG, FLRT3, FMOD, FOSL1, FOXA2, FOXF1, FREM1, FST, FSTL5, FZD10, GABRB2, GAD1, GALNT17, GATA3, GATA6, GATA6-AS1, GBX2, GDF10, GDF3, GHR, GMPR, GNAL, GPC6, GPM6A, GRP,
GSTO1, H1-0, H19, HAND1, HAS2, HEY1, HEY2, HGF, HLA-DQB1, HLA-DRB3, HOPX, HOXA1, HOXB7, HOXC10, HOXC6, HPR, HTR1E, ID2, ID2B, IER3, IFI16, IFITM1, IGDCC3, IGF2, IL10RB,
IL1RAPL1, LGI1, LGR5, LHX1, LHX8, LINC00261, LINC00458, LINC00467, LINC00491, LINC00622, LINC00648, LINC00847, LINC00960, LINC01139, LINC01560, LINC02381, LIX1, LOC100131564, LOC100133583, LOC100287572, LOC100288092, LOC100505650, LOC100505946, LOC100506189, LOC100506718,
LOC100507511, LOC102606465, LOC284244, LOC286071, LOC389831, LPAR6, LRRC3, LRRC32, LRRN3, LRRN4, LYPD6B, MAB21L2, MACROH2A2, MAFB, MATN3, MCHR1, MDK, MFAP4, MGMT, MGST2, MIXL1, MMP28, MSX1, MSX2, MTTP,
NDNF, NEFL, NEFM, NID2, NME5, NNAT, NOG, NPIPB5, NPPB, NR0B1, NTS, ODAM, OPRK1, PABPC4L, PANTR1, PARM1, PCDH10, PCDH17, PCDH20, PCDH8, PCDHB10, PCDHB14, PCDHB16, PDK1, PEAR1,
PENK, PEX39, PGM1, PHACTR3, PIK3R1, PITX2, PLXNA2, POU3F2, PPP1R14C, PPP1R3B, PRDM1, PREX1, PROS1, PRPH, PRSS2, PRTG, PSTPIP2, PTPDC1, PWWP3B, QPCT, RALYL, REN, RERG, RFX4, RGL1,
RGS1, RGS13, RGS4, RHOU, RIPPLY3, ROBO2, RSPO3, SAMD3, SAMSN1, SERPINE2, SHANK3, SHISA6, SIPA1L2, SLC10A4, SLC39A2, SLC47A1, SLC67A1, SLCO2A1, SLIT2, SLITRK5, SMAD9, SNAI2, SOHLH2, SOST, SOX17,
SP5, SPA17, SPINK1, SPINK2, SPMIP4, SPON2, SRD5A3, SST, ST8SIA4, SYT4, TAFA2, TBXT, TCF21, TCIM, TDO2, TECRL, TENM2, TENM4, TFPI, TGFBR3, THSD1P1, THSD7A, TMBIM4, TMEM100, TMEM132C,
TMEM88, TNFRSF10C, TNFRSF11B, TRAM1L1, TSHZ1, TSLP, TSPAN18, TSTD1, TTC39B, TTR, TWIST1, TXNIP, TYRP1, UGT2B28, USP3, VAMP8, VEGFD, WDR86, WLS, WNT3, WNT8A, XIST, ZBED5-AS1, ZFP14, ZIC1,
ZNF204P, ZNF516, ZNF717, ZNF879
